Gene list: GSE208254_3_v_2_irf8_mouse
Species: Mus musculus (genes given as human orthologs)
Database: Harmonizome dataset RummaGEO Gene Perturbation Signatures
Description: spleen naive b cell sorting markers cd11b f4/80 thy1.2 b220+thy1.1 irf8 wt sgrna none vs spleen plasma cell sorting markers cd11b f4/80 thy1.2 b220+/midcd138+thy1.1+ irf8 ko sgrna 1 lps il2 il5 72 hrs (RummaGEO, )
Study: GSE208254
Link: https://rummageo.com/term-search?q=GSE208254
Set type: gene perturbation
Association: gene-gene perturbation associations by differential expression of genes across RNA-seq samples from NCBI GEO
Measurement: gene expression by RNA-seq

Increased expression (1032):
A4GALT, ABCB1, ABCB6, ABHD14A, ACOXL, ACTR3B, ADA, ADAP1, ADIPOR2, ADK, AGPAT4, AJM1, AK7, AKAP1, AKR1A1, ALCAM, ALDH18A1, ALDH1L2, ALDH9A1, ALG2, ALG5, ALG8, ALPL, AMIGO2, AMIGO3,
ANAPC5, ANKLE1, ANKRD28, ANKRD55, ANLN, AP3S1, APCS, APLP1, APOA2, ARF4, ARFGAP3, ARFGEF3, ARFIP2, ARHGAP19, ARHGEF19, ARHGEF25, ARHGEF39, ARID3A, ARMCX3, ARPP21, ASF1B, ASIP, ASL, ASNS, ASPH,
ASXL1, ATF6, ATG13, ATL2, ATOH8, ATOSA, ATOX1, ATP1B1, ATP2A2, ATP5F1E, ATP5MC1, ATP5MC3, ATP5ME, ATP5MF, ATP5MK, ATP5PD, ATP5PF, ATP5PO, ATP6AP2, ATP6V0A1, ATP6V0C, ATP8B2, AUNIP, AURKA, AURKB,
B3GNT9, B4GALT1, BASP1, BBC3, BCAT1, BCKDK, BCL2L1, BCL2L11, BCL2L15, BET1, BET1L, BEX3, BHLHA15, BHLHE41, BIRC5, BMP1, BNIP5, BPGM, BRCA1, BRIP1, BSG, BST2, BTD, BTG3, BUB1,
BUB1B, C10orf105, C11orf24, C19orf53, CA5B, CACNA1H, CACNA1S, CAD, CALM3, CALR, CALU, CANX, CARHSP1, CBX4, CCDC134, CCDC92, CCNA2, CCNB1, CCNB2, CCND2, CCNE1, CCNE2, CCNF, CCNG1, CCPG1,
CCR10, CCRL2, CD28, CD2BP2, CD36, CD93, CDC20, CDC25A, CDC25C, CDC34, CDC45, CDC6, CDCA2, CDCA3, CDCA5, CDCA8, CDH23, CDK1, CDK14, CDK18, CDK2AP2, CDKN1A, CDKN2B, CDKN2C, CDKN3,
CDR2, CDS1, CDV3, CEBPD, CELA1, CENPA, CENPE, CENPF, CENPH, CENPI, CENPK, CENPM, CENPN, CENPP, CENPV, CENPW, CEP55, CEP76, CFAP299, CHAC1, CHAF1A, CHCHD2, CHID1, CHPF, CHPF2,
CHRNA10, CHTF18, CILK1, CIP2A, CISD1, CIT, CITED1, CITED2, CITED4, CKAP2, CKAP2L, CKAP4, CKB, CKS1B, CLDN7, CLIC4, CLN6, CLN8, CLPTM1L, CLSPN, CLTB, CMAS, CMC2, CMPK1, CMSS1,
CNNM2, CNPY2, COPB2, COPE, COPG1, COPZ2, CORO2A, CORO2B, COX4I1, COX4I2, COX5A, COX6A1, COX6B1, COX6C, COX7A2, COX8A, COXFA4, COXFA4L3, CPEB2, CPEB3, CPED1, CPOX, CPTP, CREB3L2, CREG1,
CREG2, CRELD2, CREM, CRISP1, CRLF1, CRYBB1, CSF2RB, CSRP1, CTH, CTLA4, CTSB, CTSD, CTTN, CYB5A, CYP51A1, DAD1, DAP, DBF4, DBI, DCLRE1B, DCTPP1, DDOST, DDT, DENND5B, DERL1,
DERL3, DESI1, DGKG, DHDDS, DHFR, DHRS1, DHRS13, DHRS7, DIAPH3, DLGAP5, DLL3, DNAJB11, DNAJB9, DNAJC10, DNAJC25, DNAJC3, DNM3, DNPH1, DPAGT1, DPM3, DPP3, DPY19L1, DTL, DUSP14, DUSP4,
DYRK3, E2F1, E2F7, E2F8, EAF2, EBP, ECT2, EDEM1, EDEM2, EDEM3, EDF1, EEF1AKMT3, EEF1B2, EEF2, EGLN3, ELL2, ELOB, ELOVL6, EMC7, EME1, EMILIN1, ENDOU, ENTPD1, ENTPD7, ENY2,
EPAS1, ERGIC1, ERGIC3, ERLEC1, ERN1, ERO1A, ERO1B, ERP29, ERP44, ESCO2, ESPL1, ETF1, EVI5, EXO1, EZH2, FADS1, FADS2, FADS3, FARP2, FBXO2, FBXW7, FDFT1, FDPS, FEN1, FGL2,
FIGNL1, FILIP1, FKBP11, FKBP2, FLT3, FNDC3A, FNDC3B, FOXM1, FRMPD2, FTL, FUT1, FUT4, FUT8, GADD45B, GALE, GALK1, GALNS, GALNT2, GANAB, GAPDH, GAS2L3, GCAT, GCHFR, GDAP2, GDF15,
GFPT1, GGACT, GGCX, GGH, GGTA1, GHITM, GINS1, GINS2, GLA, GLB1, GLCCI1, GLIPR1, GLMP, GLRX, GLT8D1, GMDS, GMPPA, GMPPB, GNAQ, GNAS, GNAT2, GNAT3, GNAZ, GNL3, GOLPH3,
GOLT1B, GORASP2, GOT1, GOT2, GPAA1, GPM6A, GPNMB, GPR160, GPR180, GPR19, GPR55, GPSM2, GPT2, GPX3, GSR, GSTO1, GSTT1, GTSE1, GUCA1A, GUSB, H1-0, H1-4, H1-5, H2AC19, H2AC4,
H2AX, H2AZ1, H3C1, H3C13, HAPLN4, HAX1, HBS1L, HDLBP, HERPUD1, HID1, HINT1, HIPK1, HJURP, HK2, HM13, HMBS, HMGA1, HMGB2, HMGCR, HMGN5, HMMR, HNF1B, HNRNPLL, HPDL, HROB,
HSP90B1, HSPA13, HSPA5, HSPB1, HYOU1, ICA1, ICAM5, IDE, IDI1, IER3, IER5L, IFI27L2, IFT20, IGF2BP1, IGF2R, IL10, IL2RA, IL6ST, IMPDH1, INCENP, INSIG1, IQCB1, IRF4, IRS2, ISG15,
ISG20, ITGB5, ITM2B, ITM2C, JCHAIN, JOSD1, KAZALD1, KCNK6, KCNN4, KDELR1, KDELR2, KDELR3, KIAA0513, KIF11, KIF14, KIF18A, KIF18B, KIF19, KIF20A, KIF22, KIF2C, KIF4A, KLC3, KLHDC2, KNL1,
KNSTRN, KPNA2, KRT18, KRTCAP2, LAG3, LAMC1, LAMP2, LAP3, LAPTM4A, LARGE2, LARP1B, LARS2, LAX1, LGALS1, LGR4, LIG1, LIG4, LIPG, LIPT2-AS1, LMAN1, LMAN2, LMNB1, LPAR4, LRP12, LRP8,
LRRC59, MAGED1, MAGEH1, MAGT1, MAMDC2, MAN1A2, MAN1B1, MAN2A1, MANEA, MANF, MAOA, MAP1LC3A, MAP3K10, MAPK6, MARCHF8, MBNL2, MCFD2, MCM10, MCM2, MCM3, MCM5, MCM6, MCOLN2, MCPH1, MDH1,
ME1, MEF2B, METRN, METRNL, METTL1, METTL9, MFSD2A, MGAT1, MGAT2, MGLL, MIB1, MIF, MIGA1, MIS18BP1, MISP3, MKI67, MLEC, MMADHC, MOCOS, MORF4L2, MPC2, MPP2, MRPL13, MRPL20, MRPL28,
MRPL37, MRPL51, MRPL54, MRPL57, MRPS28, MSMO1, MTDH, MTFR2, MVB12A, MVB12B, MVD, MYBL2, MYDGF, MYL4, MYO1H, MZB1, NACC2, NANS, NARS1, NBAS, NCAPD2, NCAPG, NCAPG2, NCAPH, NCEH1,
NDUFA1, NDUFA11, NDUFA13, NDUFA2, NDUFB11, NDUFB6, NDUFB7, NDUFB9, NDUFC1, NDUFS5, NDUFS6, NDUFS8, NEIL3, NEK2, NEK7, NFXL1, NHSL3, NIBAN1, NID2, NINJ1, NMRAL1, NOL3, NOTCH1, NOX1, NPC2,
NPLOC4, NQO1, NRG2, NRTN, NSD2, NSL1, NT5DC2, NUCB1, NUDCD2, NUDT22, NUF2, NUGGC, NUPR1, NUSAP1, ODAD4, ODC1, OIP5, OLFML3, OOSP1, ORC1, OS9, OST4, OSTN, OVOL3, OXCT1,
P2RX3, P4HB, PAPLN, PARPBP, PCK2, PCLAF, PDAP1, PDCD1, PDIA3, PDIA4, PDIA6, PDK3, PECR, PGK1, PHF10, PHGDH, PHLDA3, PIF1, PIK3CG, PIK3R6, PIM1, PIM2, PIMREG, PINLYP, PIPOX,
PIWIL2, PKM, PKP2, PLA2G6, PLCD3, PLD3, PLEKHF1, PLK1, PLK4, PLPP1, PLPP5, PLPPR3, PLS1, PLXNA1, PNKD, POC1A, POLE2, POLR2L, PON2, PON3, POU2AF1, PPA1, PPIB, PPP1R9B, PPP3CC,
PPT2, PRADC1, PRC1, PRDM1, PRDX1, PRDX4, PREB, PRELID1, PRG3, PRIM1, PRKCSH, PRMT2IP, PRR11, PRRC1, PSAT1, PSMA7, PSMB4, PSMB5, PSMD8, PSPH, PSRC1, PTGES, PTGIR, PTGR1, PTP4A2,
PTPN22, PTPN5, PYCR1, PYCR2, QPCTL, RAB1A, RAB26, RAB39B, RAB3B, RAB5IF, RABAC1, RABL6, RACGAP1, RACK1, RAD23B, RAD51, RAD51AP1, RAD54L, RAP1A, RAPGEF3, RAPH1, RASIP1, RBM47, RCBTB2, RECK,
REXO2, RFC4, RFC5, RGCC, RGS10, RHOBTB1, RHPN2, RILPL2, RIMKLA, RIPPLY3, RNASEH2C, RNASEK, RNF185, RNF26, RNF5, ROMO1, RPA2, RPL10, RPL10A, RPL13A, RPL14, RPL17, RPL18, RPL24, RPL26,
RPL28, RPL29, RPL32, RPL34, RPL35A, RPL36, RPL36AL, RPL37A, RPL38, RPL41, RPL7, RPL7A, RPL8, RPLP0, RPLP1, RPLP2, RPN1, RPN2, RPS10, RPS14, RPS16, RPS17, RPS18, RPS2, RPS20,
RPS21, RPS24, RPS26, RPS27L, RPS28, RPS29, RPS3, RPS5, RPS6KA2, RPS8, RPSA, RRBP1, RRM2, RSPH1, RTRAF, SACK1D, SACK1H, SAPCD2, SAR1A, SAR1B, SARAF, SCFD2, SDC1, SDC3, SDF2L1,
SDF4, SEC11C, SEC13, SEC16A, SEC22B, SEC23B, SEC24A, SEC24D, SEC31A, SEC61A1, SEC61B, SEC61G, SEC63, SEL1L, SELENOF, SELENOH, SELENOK, SELENOM, SELENOS, SELENOW, SELPLG, SEMA6D, SEPTIN5, SERF1B, SERINC5,
SERPINF1, SFMBT2, SGO1, SGO2, SHCBP1, SHISA8, SHMT2, SIK1, SIL1, SIVA1, SIX5, SKA1, SKA3, SLC12A2, SLC16A3, SLC17A7, SLC17A9, SLC1A1, SLC25A10, SLC30A7, SLC31A1, SLC33A1, SLC35B1, SLC35E1, SLC35G1,
SLC38A10, SLC39A11, SLC39A14, SLC39A4, SLC39A7, SLC3A2, SLC43A3, SLC44A1, SLC48A1, SLC66A3, SLC75A1, SLC7A3, SLC7A5, SLC7A8, SLCO3A1, SLCO4A1, SLPI, SMC2, SMCO4, SND1, SNRPD2, SOCS2, SOX8, SPC24, SPC25,
SPCS1, SPCS2, SPP1, SQLE, SQSTM1, SRM, SRP19, SRP68, SRP72, SRP9, SRPRA, SRPRB, SSBP3, SSR1, SSR2, SSR3, SSR4, ST6GAL1, ST7, ST8SIA6, STIL, STK39, STMN1, STT3A, STX18,
STX5, SUB1, SURF4, SV2B, SWI5, SYNGR3, SYTL3, SYVN1, TACC3, TARS1, TBC1D16, TBL2, TCEAL9, TCF19, TECR, TENT5C, TFDP1, TFG, TG, THNSL2, THY1, TICAM1, TICRR, TIGIT, TIMELESS,
TIMM17B, TIPE1, TIPIN, TJP2, TM2D2, TM9SF1, TMBIM4, TMCC3, TMED10, TMED2, TMED3, TMED6, TMED9, TMEM107, TMEM154, TMEM160, TMEM176B, TMEM181, TMEM214, TMEM248, TMEM256, TMEM258, TMEM37, TMEM39A, TMEM52,
TMEM9, TMEM97, TNFRSF17, TNS3, TOP1, TOP2A, TP53INP1, TP73, TPI1, TPST1, TPX2, TRABD, TRAIP, TRAM1, TRAM2, TRAPPC2L, TRIB1, TROAP, TRPT1, TSPAN13, TSPAN31, TSPAN4, TSSC4, TTC39C, TTK,
TUBA1C, TUBB4B, TUBB6, TXN, TXNDC11, TXNDC5, TXNL1, TXNRD1, TYMS, TYRO3, UBA5, UBALD2, UBE2C, UBE2G2, UBE2J1, UBE2M, UBE2S, UBE2T, UBL5, UBXN4, UCHL1, UCK2, UFC1, UFM1, UHRF1,
ULBP1, UNC13B, UQCR10, UQCR11, UQCRFS1, UQCRH, UQCRQ, USO1, USP44, VCP, VEGFA, VMP1, VSIR, WDR54, WDR62, WEE1, WFS1, WIPI1, XBP1, YARS1, YIF1B, YIPF2, YIPF5, YIPF6, ZBTB47,
ZCCHC18, ZDHHC14, ZMPSTE24, ZNF25, ZNF428, ZNRF3, ZWILCH

Decreased expression (1397):
RBM39, AP1G2, MIDEAS, DLGAP4, TUT7, RABEP2, CACNA1I, RIPK2, ZFP36L1, MKNK2, LGALS3, RAB21, SLC35D2, FCHO2, VRK2, PLEKHF2, COQ8A, MIER3, OTUD7B, TRA2A, GPAT3, GPR171, PDE2A, MEF2C, TNF,
TRAPPC14, WDR82, MRGPRE, H3-3B, HDAC10, CNRIP1, ERCC4, LDLRAD3, FMNL1, PPP1R15A, SRPK3, CFAP97, FCMR, FOSB, SH2B2, ELF4, ULK3, LY86, NFKB2, PRMT3, CHD1, CASP9, YPEL5, ANGEL2, MAP2K6,
PRKDC, TEP1, ANO6, BIN3, RNF14, ARPC5, ZBTB25, NIN, ATE1, SELL, ARHGAP25, TGIF1, EHMT1, SUSD3, STX6, FAM20B, LCK, SSH1, MAU2, APOBEC1, MAX, GRAP2, IKBKB, IER5, RASSF3,
ABLIM1, ZNF608, CCNL1, PIK3C2B, PGAP1, VAV1, IL24, RASSF2, MTM1, SWAP70, RAD9A, PMS1, DCUN1D1, NOXRED1, PHACTR4, ZBTB37, CARMIL1, PBX4, MRGBP, HHEX, PDLIM1, FOS, LST1, YPEL1, BTLA,
FAM111A, C2orf42, SNAPC3, CALHM6, WAS, RASAL3, PREX1, CSK, CLCF1, BMP2K, RECQL5, TBC1D1, UCKL1, PTPRC, ARAP1, EMID1, TTI1, SCAF8, FGR, MAP4K3, ARL8A, C17orf58, BTBD2, IL12A, TSC22D3,
SNX8, HCRTR2, ZNF318, STK17B, BCL2, FBXW10, XRN2, SNN, RNF138, KLHL14, MCOLN1, SLC26A1, EZR, IRAK3, CMPK2, KLHL6, STX17, USB1, INPP5F, PPM1M, CD83, RANBP6, SSH2, ANKS3, MADD,
C2orf68, CUL1, PLEKHM3, HCK, TMEM168, AKAP8, RMI1, FUS, TRMT1L, RPS6KA5, RSAD2, RNF216, SCML4, SYK, TRAF2, DPP4, MS4A2, CBFB, TOR3A, IRAK2, PPEF1, TEC, MIF4GD, KANSL1, CLK2,
POLD4, RASGEF1B, MSN, ATM, MFNG, MICAL1, R3HCC1L, GPR174, MBLAC2, CCDC50, APOBEC3H, PRXL2A, DDX5, SEC24B, ZBTB14, ACAP1, PIK3R1, GAD1, S1PR3, ZNF688, STRADA, SOX4, ZGPAT, PLEKHO1, ZNF597,
CNP, ENKUR, ORMDL1, RP2, CHD2, YTHDC1, WDR73, APBB1IP, ZDHHC13, DOCK2, THUMPD1, HDAC1, BBS2, ADCK2, SIRT7, DNAJC5, RNPEPL1, UBE2D2, RAC2, SLC15A4, PRPF39, LMBRD1, PCF11, ZNF740, PAN2,
C16orf54, TNFAIP8, SPNS2, RIOX2, GAB3, RWDD3, TADA3, CD55, TOP2B, PARD3, CRTC2, OTUD1, TPM3, CFP, CPSF7, DPH2, IRAG2, IRGC, KPNA1, PACS1, MORC3, KPNA4, WAC, E4F1, HEXB,
AKAP13, SPNS1, RGS18, NEK8, BICRAL, DENND5A, CCDC88C, FBXL3, CYB561D1, SH3TC1, MAP3K1, ANKRD13D, ABRAXAS2, SNRK, PLAUR, COG1, RIN3, GCNT1, IRF2BPL, SBK1, MAP3K14, MRTFA, TBC1D14, MAP4K2, CYTH4,
TPRG1L, KCNG1, C22orf39, BIN1, HERC3, CNTRL, SMC6, ESYT1, LRRC75A, FGD3, TRIM59, RBM6, PEAR1, PNPLA7, SPTBN1, KDM1B, ICOSLG, NUCB2, SMURF2, FCHSD1, MPRIP, LPCAT2, CHKA, MYL12B, TRIM35,
PLEKHA1, RCCD1, SIDT1, RHOF, UVRAG, CELF2, SMG9, DMAC2, TSPAN2, FUBP1, CD38, SP4, PRR14L, NAPSA, MFHAS1, INPP5K, PIK3IP1, FCER2, TACC1, KLHL5, MAST3, SOCS5, ORAI2, ABCA2, SPAG9,
TSPAN32, DBNL, SMAD2, MAP2K4, SPPL2B, IL40, UBA7, METTL17, CAPZB, ATAD2B, NCOA3, NRM, PYROXD1, CYB561A3, CR2, ARB2A, C19orf38, TRIM7, ADD3, GIGYF1, MPPE1, SLF2, LAMB3, TLE3, SAP25,
RHOH, TAFAZZIN, MYO1E, DPH5, CARNS1, UNC119, DENND2D, TP53BP1, CCM2, HARS2, ARHGAP26, CTSH, LPGAT1, TASOR, PIP4K2A, ZBTB18, CAPZA2, XPC, IRF2, HLA-DMA, NCF2, PLPP3, NCF4, TUBGCP5, CEP43,
TGFB1, GNAI3, RCSD1, FOXP1, DCLK2, CIZ1, DYNC1I2, CXCR5, NEMP2, AKT3, RNF130, TMEM64, LIMD2, TCP11L2, COMMD8, KLF4, TIGD2, CTSC, EPS15L1, ELF1, PPP1R13B, SNAP29, ARHGAP4, RTL6, NEURL3,
DDX31, NUDT19, INAFM2, SPTAN1, RNASE6, KBTBD7, RAP1GDS1, ARHGAP27, ZNF263, SENP7, HSPA8, CLK1, TET3, B3GNT5, PDCD4, RCOR3, NFATC3, HIF1A, RAB5B, AMDHD2, PRPF38B, CTSS, SNX11, RNF38, VIM,
CDKL1, RNF213, IQSEC1, RPS6KA4, PPM1K, LY9, HMG20A, GIMAP1, GRIPAP1, NDRG1, RHBDD2, MTERF3, RFX5, PXDC1, RBM5, THOC1, ZCCHC24, GSN, CARD11, MARCHF1, CDK13, TMEM230, KMT2C, TTC14, CHD6,
RASGRP2, STAT4, POLR3E, CASZ1, LIPE, ESCO1, PDCD1LG2, RUBCNL, CAMK2D, CD72, LPCAT1, CPSF3, NOTCH2, TESPA1, NCOR1, GALNT11, IFNGR1, RLF, SINHCAF, FBXL4, TDRD7, DGKZ, SURF2, ATP6V1B2, WASHC4,
PI4KA, UNC13D, B4GALT5, HERC4, CEMIP2, SMG1, CD53, ADAMTS6, CEACAM16, PARVG, PISD, ARID4B, HSF1, MCTP2, TERB1, MAFK, TIPE2, SLAMF1, SGPL1, CMTR1, STK11IP, PPM1E, NUAK2, NFKBIE, PANK1,
PLCL2, GALNT1, LRRK2, BTBD6, FOXO1, SLC14A1, RELB, RSF1, RIPOR2, AP1M1, DEGS2, FBXL5, MNT, ZBTB4, CD180, LYNX1, FMO5, TYROBP, ZNF654, CAMTA2, PRIMPOL, CARD6, FILIP1L, RPH3AL, TRIM14,
PIGR, ARID3B, TTYH3, GSDMD, EARS2, PLCB2, TBC1D5, IL17RA, HSPH1, SFXN3, CRLF3, IL9R, SNX29, ACSL1, STK26, ZNF638, TTC5, GPSM3, KAT6A, RFK, PLTP, DNM2, GNG10, GPR18, ALDH1B1,
KCTD10, NEDD4, TREML2, MBP, MYH9, JMJD7, ATXN3, N4BP3, MORF4L1, PIK3R4, PRKAB2, TMEM131L, NPEPL1, SNX30, ZCCHC2, TBX21, CYP27A1, WDFY2, AMPD3, TSC22D4, TOMM34, KBTBD2, IL2RG, SMARCD2, STK38,
TIA1, NFKBID, SPIC, SPIB, WDR1, CDC42SE1, RBM43, CARMIL2, RRAS2, TMX4, SACS, MZT1, ITGB7, MOB3A, METTL25B, ZNF592, PRKCE, CNN3, WLS, EXOC6, BLVRB, VASP, TTPAL, OGA, TTC7A,
KHNYN, PGLYRP2, GYPC, KYNU, MYO1F, ZBTB20, MYO9A, IRF5, LFNG, TMEM106B, PIP4P1, TMEM260, ZMIZ2, TPM4, GIMAP8, LTB, DDX6, PATJ, DHX30, ZNF644, LASP1, HOPX, LIMD1, CTPS2, NCKAP1L,
PWWP3A, COPG2, LGALS4, LBH, HAAO, MTERF2, OTULINL, PANK4, GADD45G, CRBN, ACP6, CCAR2, SCAF4, PPP1R12A, ELF2, ARHGAP45, RHBDF2, PARP1, PRKCB, RBM12B, TFEB, CZIB, MTPN, CDC40, BTG1,
TKFC, RING1, MAPK14, CLIC1, HLA-DOB, USP4, ALDH2, RBM38, BRWD1, RNF167, HES1, DOK3, ARHGEF2, MATR3, CTSO, PIGV, RGS19, BAZ2B, TMEM17, TENT5A, MRM1, RGL1, HDAC11, PTPN14, NAE1,
NOD1, SEMA4D, TTC3, SNX2, WWP2, ATP2B1, LAT2, JAK1, TCEA2, RSRC2, SLC44A2, SCARB2, TMSB4X, CD74, LLGL1, FYTTD1, AIF1, H3-3A, ASB13, RGS3, SP100, VPS37B, CIRBP, BEGAIN, CREBRF,
CDK19, ADRB2, ZBTB9, FAM43A, CCNT2, CAMKK2, CDYL2, ADI1, TM6SF1, KBTBD11, GPD2, DHX34, NFE2L2, APOE, CAPN1, SNRNP48, ROGDI, PNN, PECAM1, PSD, ADGRE1, JAML, FAM3C, APBA2, ANKFY1,
PGLYRP1, LRCH4, LAMP3, SYPL1, PRKD3, DNAJA1, NRROS, TAF7, FAAP100, RNF13, DENND6A, TMEM108, LCP1, DDX59, CD79B, CD86, BTBD1, WASHC2C, CNN2, ARHGAP24, IDUA, CCR7, TMC8, TOR4A, AKNA,
TANK, PDE7A, NSUN6, ITPRIP, FAM167A, PIGH, BIRC2, JUNB, ZNF518A, GUCD1, PSAP, BTRC, SH3BGRL3, ACAP2, PXK, GPBP1, ADCY7, NEDD9, PLD4, RICTOR, COLGALT1, BLK, CFAP96, EXTL1, SLC26A11,
RNF144A, DALRD3, CD40, ZNF12, SLC43A2, ACTR2, SOAT1, DUSP10, DOP1B, PER2, KLF3, WDR44, MYO1G, FMNL3, UBASH3B, KIF9, EVL, POLI, AKAP10, SELENOO, TEAD2, FES, STXBP3, C1orf159, CD2,
IDS, NADSYN1, CIITA, MIP, HLA-DQA1, KDM3A, LACC1, REL, MAP1S, EML4, NFKB1, SLC12A6, IZUMO1R, SAMD9L, SIGIRR, CCDC171, B3GNT8, ZBTB11, GRAMD1A, CASD1, EXOC7, SLC25A37, PACS2, PHC2, LTK,
VAV2, NCOA5, KMO, PKIB, LENG9, SLC9A7, TMC4, DMAC2L, GNS, MYLIP, HLA-DMB, CALHM2, MAP7, EPHX1, RARA, ENDOV, MAT2A, HPS3, EBF1, PTPN1, MARVELD2, PARP6, SRSF7, CPSF6, STAT6,
KMT5B, LDB1, IL27RA, BFSP2, FLNA, ANXA1, NFAM1, MYO7A, GPR137B, LACTB, TLR9, NCKIPSD, INIP, IL10RA, ZNF831, FCHSD2, SLC71A2, RNF2, CREB1, RUBCN, MARK2, DDX10, RASGRP1, NLRC3, RNF41,
LETMD1, ANKRD16, AHNAK, RAB10, TMEM63A, ARID4A, FOXJ2, PACC1, NRBP1, TRPS1, ZNF7, RAB11A, PRKACB, DMTF1, RFLNB, SLC4A11, RNF19B, ACSF2, ATG16L2, STAU1, CHST15, ANKRD37, RAP1B, SLC37A2, SIPA1,
FCGRT, PPTC7, SMPDL3A, FCRLA, D2HGDH, GPSM1, ZFP36, APPL2, XKRX, CYTH1, TRIM26, RAPGEF4, PPP3CA, PDLIM2, ABHD16A, PRPSAP2, ZCCHC7, OBI1, RETREG3, FFAR1, TRAK1, PRSS12, RABEP1, DENND6B, ILF3,
DENND1B, CCDC180, FERMT3, CXXC5, LTA, ZDHHC20, NPRL3, CCR6, STX7, ZUP1, RNF145, EPS8, CPM, ZEB2, GGPS1, TRIM21, RASA3, CNOT2, INTS4, UNC119B, PDE4B, BCL6, CRIP3, INTS8, ARMC3,
BCL7A, MARCKS, MALT1, CD22, LYL1, ZFYVE27, CCDC166, IKZF1, STAT5A, NCOA1, IL21R, C5orf34, SCN4A, SF3B1, MINDY2, BID, ZNF18, SMAD1, PDLIM7, CCDC126, PCDHA6, PFN1, STX2, SLC4A7, APBB3,
DENND4B, STAT1, LRCH1, SERINC4, PNRC2, HIP1R, CMTM3, ASDURF, AFF3, MYC, SCAPER, GLS, LPXN, P2RX4, B4GALNT1, ZNFX1, FBXW4, BRD3, HERC6, SH2D3C, DYRK2, TRIM11, CNPY3, N4BP2, IL4R,
AKAP8L, WDR47, LIMK2, MTPAP, PATZ1, ZNF839, TRIM36, SUPT20H, MAPK9, ELAC1, PNISR, CD2AP, AGK, GIT2, PCM1, HNRNPDL, S100A6, BRD10, TBKBP1, MARCHF7, BRAT1, SH3BP5, GDI1, VOPP1, NCF1,
ARFRP1, IFIT2, TAF1A, KIAA0040, LATS2, C12orf57, PLEKHA3, IRF2BP2, DGUOK, ACTG1, CYBB, BCL11A, IRF8, GPATCH2L, SGSH, PLEKHG2, NXF1, SMIM19, HSDL1, EHD3, PIK3AP1, KLHL18, KCTD13, UBXN11, MS4A4A,
DTX4, ICE2, LYN, ZDHHC23, SUSD1, PLEKHA2, STAG2, CHST3, ANKRD11, TNNI2, SGMS1, XAB2, CRYBG1, S1PR4, KDM3B, RBCK1, AS3MT, CCDC12, HIVEP2, SUGP2, IFI30, DOCK11, PRMT2, CERS4, IQGAP1,
LRRC57, SHISA5, POLD1, PARP3, CDH17, TGFBR2, ZFP36L2, XXYLT1, CBL, ARHGEF1, INPP5D, SRI, ADGRE5, BAZ1A, KDM2A, AIM2, BACH2, ZSCAN20, RABGAP1, B4GALT3, EHD1, JAKMIP1, CDKN2AIP, CABLES2, IFNGR2,
UBLCP1, TRAF5, MTSS1, RGL2, RBL2, FCRL5, ARHGEF3, AFG2B, ATP2C1, BHLHE40, NOC2L, IST1, BAHD1, MAPK11, TOP3B, FGD2, SMAP2, B3GNT7, ARMH3, UNC93B1, GPD1L, SS18L1, L3MBTL3, CDK17, SMIM14,
ASAP1, MCUR1, ZER1, MSL2, ARFGEF1, ZFP28, MKLN1, ZMYM2, ACTR3, ARHGAP15, CSDE1, ACKR2, PRICKLE3, STRADB, COBLL1, TLR6, TMEM229B, SESN1, RRM2B, NSMF, PTPRJ, TULP2, XYLT1, PSTPIP1, SASH3,
NT5DC1, SPICE1, LRRFIP1, GOPC, LONP2, ATP8A1, GUF1, ZNF346, RDH5, EPSTI1, FKBP15, MAP2K1, EVI2B, CIB1, ANKRD10, EGR3, MANBA, TAX1BP1, RAP2C, ACP5, STK10, TBC1D10C, SCAF11, IQCN, EEIG1,
MTA3, FAM13B, DNASE1L3, MAP4K5, EDARADD, MITD1, MYCBP2, ARHGAP17, TMEM243, LMO2, FHIP2B, EIF4B, RNF111, TEF, GGA2, GIMAP4, DUSP2, MARCKSL1, SAMD10, FCAMR, KDM7A, ZFP62, GPRASP1, USP11, CYRIB,
PPM1L, C19orf12, GRAMD4, ARMC10, DNAJC7, FRY, PEX6, CDC14A, RELCH, TRIM65, GANC, DEK, ETS1, FAM76B, HSH2D, SATB1, C19orf44, SMS, REST, NUDT16, ACSS1, PIBF1, MINK1, SCIMP, NUP160,
MX1, ELL3, VPS41, SIAH1, ING5, AHDC1, MYBPC2, KLF2, UBE2D1, ANXA2, PDXP, GPS2, SGK1, METTL14, RGS14, ITPR1, SCAI, AGPAT2, TAF13, HEATR6, PARP8, FBXL12, MACF1, NR4A1, L1CAM,
DUSP6, PNKP, SORL1, NR3C1, PANK2, GMFB, SNX5, TMUB1, KLF6, PWP2, CAMK1D, NUDT15, NAAA, CORO1A, JAK2, SNAPIN, CD84, RDH12, ASH1L, NXPE3, ADD1, AP1B1, CEP68, INPP5E, HLA-DOA,
CGGBP1, NABP1, PPP4R1, GALNT10, RASSF5, N4BP2L1, NLRC4, MBTD1, GMIP, CD200, MYO1C, NACAD, ZNF800, CD1D, EZH1, ABI1, CCR1, RTP4, PAPOLG, DNM1L, IER2, EGR1, DENND1C, OSM, TWF2,
SYNE2, LRRC61, VPS13A, ARRDC1, PPP1R18, UIMC1, ENTPD6, KLHL24, TMEM123, BANP, SH2B3, RGS2, STK4, SH3KBP1, PHF1, WHRN, GRK6, TAGAP, TK2, CSE1L, JARID2, SIKE1, KRAS, GBA2, TJP3,
VEZF1, MAVS, TXNIP, MAPK3, KIF21B, GPR146, LRIG2, CMTM6, GRIP2, MTMR12, ID3, TUT4, ANKRD44, FYCO1, ARAP2, PAX5, LSP1, ULK2, LPP, CYRIA, DGKQ, WSB1, CBX7, ZMYM6, S1PR1,
WIPF1, ABCA1, PTPN6, FAM149B1, ZFP2, PCMTD2, GPR183, IQCC, DGKA, PARP2, DAPP1, CAST, CDC42, PTS, SETD2, MOB1A, FOXP4, TLR1, DAZAP2, TRAF3IP3, NFATC1, KCNK13, DCAF8, ARHGEF18, DPP7,
THNSL1, SACK1F, MBNL1, CBLB, TMED8, CORO7, RAB19, GAPT, DOCK8, CD37, BANK1, TMOD3, USP25, STAP1, IFT140, LGALS8, CYBC1, HVCN1, MKS1, RALGAPA1, SGPP1, DNAJC14
